# ERK5-IN-2_RPMI-7951

Organism: Homo sapiens
Source: Harmonizome dataset Tahoe Therapeutics Tahoe 100M Perturbation Atlas
Set type: drug perturbation
Association: gene-drug perturbation associations by differential expression of gene following drug perturbation
Measurement: gene expression by RNA-seq

ERK5-IN-2 perturbation in RPMI-7951 cell line (Tahoe Therapeutics)

Increased expression (100):
CEMIP CXCL8 PPP1R15A KCNMA1 ITPR1 FTH1 NFATC2 VEGFA IGFBP3 EEF2 B2M HLA-B COL6A1 RAB7A EXT1 HIVEP2 CDH13 HDAC9 SPARC ABL2 EGR1 ANXA2 AGAP1 ZSWIM6 LOXL2
MMP2 MCL1 HLA-A SOD2 RND3 EGFR SP100 FAT1 CADM1 ZBTB38 JARID2 TGFBI PSD3 TRIO SPTBN1 SERPINE1 HLA-E COL5A1 FAM20C FNIP1 ARL4C SLC39A14 SLC6A6 FTL COL4A2
DIP2C NAV1 SPOCK1 FOSB HERC4 SQSTM1 PDE10A KYNU CTSB FLNA ZMIZ1 TPT1 ASAP1 PARP14 SMAD3 ADM IRF1 MAGI2 COLEC10 GFPT2 MMP14 COL6A2 COL4A1 LHFPL2 INTS6
APLP2 LOC102724023 TNFAIP3 GOLGB1 IFI44L FHIT JUN BSG OSBPL8 RALY CALR LYST EIF2AK2 SLIT2 COL7A1 HSP90AB1 ABTB2 PITPNC1 HLA-C PCBP3 GRB10 EML5 ARIH1 AKAP12 SFTPA2

Decreased expression (100):
- GAPDH (glyceraldehyde-3-phosphate dehydrogenase)
- MT2A (metallothionein 2A)
- ITGB1 (integrin subunit beta 1)
- ZNF292 (zinc finger protein 292)
- CENPF (centromere protein F)
- HSPA5 (heat shock protein family A (Hsp70) member 5)
- ZEB1 (zinc finger E-box binding homeobox 1)
- KMT2E (lysine methyltransferase 2E (inactive))
- HIF1A (hypoxia inducible factor 1 subunit alpha)
- SETD5 (SET domain containing 5)
- ANLN (anillin, actin binding protein)
- SMC4 (structural maintenance of chromosomes 4)
- RBM39 (RNA binding motif protein 39)
- VIM (vimentin)
- TFG (trafficking from ER to golgi regulator)
- XPO1 (exportin 1)
- TOP2A (DNA topoisomerase II alpha)
- SEPTIN7 (septin 7)
- UBR5 (ubiquitin protein ligase E3 component n-recognin 5)
- TPX2 (TPX2 microtubule nucleation factor)
- POTEF (POTE ankyrin domain family member F)
- PTPN14 (protein tyrosine phosphatase non-receptor type 14)
- FN1 (fibronectin 1)
- STAT1 (signal transducer and activator of transcription 1)
- NDRG1 (N-myc downstream regulated 1)
- GOLGA4 (golgin A4)
- RRBP1 (ribosome binding protein 1)
- MKI67 (marker of proliferation Ki-67)
- UBA6 (ubiquitin like modifier activating enzyme 6)
- NUCKS1 (nuclear casein kinase and cyclin dependent kinase substrate 1)
- HMGB2 (high mobility group box 2)
- NAMPT (nicotinamide phosphoribosyltransferase)
- H1-0 (H1.0 linker histone)
- KDM3A (lysine demethylase 3A)
- RBPJ (recombination signal binding protein for immunoglobulin kappa J region)
- ZMYND8 (zinc finger MYND-type containing 8)
- MEF2A (myocyte enhancer factor 2A)
- TBL1XR1 (TBL1X/Y related 1)
- STC1 (stanniocalcin 1)
- PTMA (prothymosin alpha)
- RAD21 (RAD21 cohesin complex component)
- GARS1 (glycyl-tRNA synthetase 1)
- AFAP1 (actin filament associated protein 1)
- DIAPH3 (diaphanous related formin 3)
- BRWD3 (bromodomain and WD repeat domain containing 3)
- ACTR2 (actin related protein 2)
- LRRFIP2 (LRR binding FLII interacting protein 2)
- YWHAZ (tyrosine 3-monooxygenase/tryptophan 5-monooxygenase activation protein zeta)
- MAP3K2 (mitogen-activated protein kinase kinase kinase 2)
- RTN4 (reticulon 4)
- WSB1 (WD repeat and SOCS box containing 1)
- CENPE (centromere protein E)
- GPCPD1 (glycerophosphocholine phosphodiesterase 1)
- MSN (moesin)
- TIMP3 (TIMP metallopeptidase inhibitor 3)
- NKTR (natural killer cell triggering receptor)
- FRMD4A (FERM domain containing 4A)
- DCBLD2 (discoidin, CUB and LCCL domain containing 2)
- KHDRBS1 (KH RNA binding domain containing, signal transduction associated 1)
- HP1BP3 (heterochromatin protein 1 binding protein 3)
- KIF4A (kinesin family member 4A)
- CALM2 (calmodulin 2)
- INPP4B (inositol polyphosphate-4-phosphatase type II B)
- KIF20B (kinesin family member 20B)
- COL1A1 (collagen type I alpha 1 chain)
- SGO2 (shugoshin 2)
- CTNNB1 (catenin beta 1)
- ACTR3 (actin related protein 3)
- CKAP5 (cytoskeleton associated protein 5)
- ARL6IP1 (ARL6 interacting reticulophagy regulator 1)
- RAB6A (RAB6A, member RAS oncogene family)
- HNRNPA2B1 (heterogeneous nuclear ribonucleoprotein A2/B1)
- ECT2 (epithelial cell transforming 2)
- MYH9 (myosin heavy chain 9)
- GNAS (GNAS complex locus)
- HNRNPU (heterogeneous nuclear ribonucleoprotein U)
- SCLT1 (sodium channel and clathrin linker 1)
- TMEM39A (transmembrane protein 39A)
- FAM162A (family with sequence similarity 162 member A)
- ZNF148 (zinc finger protein 148)
- RNF24 (ring finger protein 24)
- CKAP2L (cytoskeleton associated protein 2L)
- RFX8 (regulatory factor X8)
- SUCO (SUN domain containing ossification factor)
- WWTR1 (WW domain containing transcription regulator 1)
- PKM (pyruvate kinase M1/2)
- FNDC3B (fibronectin type III domain containing 3B)
- ASPM (assembly factor for spindle microtubules)
- CKAP2 (cytoskeleton associated protein 2)
- CDC27 (cell division cycle 27)
- CAPZA1 (capping actin protein of muscle Z-line subunit alpha 1)
- ZFAND6 (zinc finger AN1-type containing 6)
- CALD1 (caldesmon 1)
- MIS18BP1 (MIS18 binding protein 1)
- TMF1 (TATA element modulatory factor 1)
- AP2B1 (adaptor related protein complex 2 subunit beta 1)
- LCORL (ligand dependent nuclear receptor corepressor like)
- ARHGAP11A (Rho GTPase activating protein 11A)
- ITCH (itchy E3 ubiquitin protein ligase)
- PHF21A (PHD finger protein 21A)
